# PPP1R13B

Organism: Homo sapiens
Source: CM4AI KOLF21J CRISPRi Gene Perturbation Atlas, Harmonizome

Up-regulated genes (264):
AACS, ABCA10, ABCB11, ABCC3, ABCD2, ABHD1, ACTMAP, AEN, AGTRAP, AKNAD1, AKR1C2, ANO4, ANXA13, AOC1, AP3B1, APH1B, APLN, APLNR, ARG1, ATOH7, B3GNT8, BFSP2, BHMT2, BMP8B, BTNL9,
C11orf42, C11orf87, C15orf62, C16orf86, C1QL3, C9, CACNA2D4, CBR3, CCSER1, CD53, CD96, CDC14A, CDKN2A, CELA3B, CFAP107, CHRAC1, CHRNB2, CHRNG, CIROZ, CKM, CLEC1B, CLEC2L, CMTM5, CNNM2, COL17A1,
CPAMD8, CRYBA1, CRYBB2, CXCL2, CYP3A4, DCAF4L1, DGKI, DIP2B, DLEC1, DPRX, DSPP, DUSP10, DUSP8, DYDC2, EBLN2, ENTPD3, EPHA5, ESR1, FER1L6, FGF20, FLRT3, FOXN4, GALNT11, GALNTL5, GARIN1A,
GH1, GHRHR, GIMAP4, GLYCTK, GNL1, GOLGA6L4, GOLGA8N, GPR149, GPR18, GPR55, GTSF1, GVQW3, H1-8, H3-5, HEY1, HGF, HOPX, HRCT1, HTR3E, IFIT2, IL17B, IL5RA, ILDR2, INF2, INSL6,
INTS11, IP6K2, ITGA10, KCNH3, KCNH4, KCNJ4, KCNJ9, KIF26A, KLF1, KLK15, KRT15, KRT19, KRTAP5-11, LEP, LGALS7B, LGI1, LHFPL7, LHX2, LIN7B, LIPC, LMAN2, LRAT, LRRC10B, LRRC63, LRRN4,
LURAP1L, MACIR, MAL, MAN2B1, MAP3K7CL, MC5R, MCHR1, MEIG1, MEIS1, MIA, MICAL1, MPP2, MS4A3, MSMP, MUC6, MYBPHL, MYOC, NCR3, NDST4, NECTIN4, NME6, NOTUM, NPIPA7, NRIP2, NT5C1B,
NTRK1, NTRK2, OR10G3, OR13A1, OR14A16, OR3A1, OR52A1, ORM1, ORM2, OTOP2, PAGE4, PAK4, PARP3, PAX5, PCDHA8, PCDHB13, PCDHB16, PCDHGB5, PGAM4, PICK1, PIK3C2G, PIWIL1, PLA2G5, PLAAT4, PLN,
PNPLA7, POLQ, POU5F2, PRB4, PRLR, PRR14L, PRR7, PRSS54, PSPN, PSTPIP1, PTDSS1, PTPRB, RAD21L1, RAD51C, RAMP1, RAPGEF3, RASL10A, RASSF9, RBBP8NL, RNF130, RTL9, SCGB1A1, SEMG1, SERPIND1, SHCBP1L,
SLA2, SLC12A8, SLC15A5, SLC18A1, SLC25A20, SLC28A1, SLC34A2, SLC35D2, SLC46A2, SLC52A1, SLC5A8, SLC6A13, SMARCA1, SMCO1, SMCP, SMIM43, SNTN, SOSTDC1, SPTBN5, SSH2, SUSD6, SYT15, TACSTD2, TAFA3, TBC1D10C,
TCF21, THTPA, TINCR, TLR4, TMED7, TMEM191C, TMEM204, TMEM217, TMEM229A, TMEM238L, TMEM275, TMEM31, TMEM40, TMEM72, TMPRSS6, TNFRSF14, TNR, TOR4A, TPBGL, TPM3, TRHDE, TRPM4, TSLP, TSPAN16, TSPAN8,
TUBB8, UBE2L5, UNC93A, UTP4, VWC2L, WDR93, WNT2B, XK, YIPF7, ZBTB16, ZBTB2, ZBTB20, ZNF888, ZNG1F
